Organism: Homo sapiens
Source: Enrichr library LINCS L1000 Chem Pert
Set type: genes differentially expressed after treatment with a drug or compound
Resource: https://clue.io/

Up-regulated or higher (157):
IQCK, CAPG, ABR, SMC1A, CA3, KRT31, PTPRO, INVS, NR0B2, GUF1, PLPBP, GAS7, ALOX5AP, APOE, PRR14, RAB3GAP1, CAPN10, IL15, IKZF4, PYCR3, FUBP1, MACO1, CYP2E1, NRG1, PPIA,
ATOSB, ITPR1, TCP10L, ULK2, ID4, TAF1A, ARHGAP12, CFLAR, TCF21, EI24, CRYGB, ARSD, DCSTAMP, NTRK2, HUNK, GNL3L, ARID4B, NSUN5, FZD9, KIAA0509, CCND2, JMJD7, CBLL1, KCTD7, ABI2,
SIGLEC8, ALDH1L1, PPFIBP2, ALDOA, NR0B1, BAG3, AP1S1, CCDC177, ALDH9A1, KIAA0894, CCDC30, WSB1, YME1L1, TGM3, KAZALD1, DCAF11, CXCR5, FFAR2, ITGBL1, TDRD3, RFC5, AFF1, UBQLN2, PPP2R3B, DTL,
MAPRE3, ERG28, DUSP22, NPHS1, TRAM2, TGFBR2, FAH, IFNW1, COPS8, EYA2, KCNMA1, FOXI1, DCAF6, FSD1, UBAP2L, DGCR6L, CCHCR1, NPR1, FAM163A, KAT8, RAD50, INTS9, KDM4A, PTK2B, HMOX1,
ENDOU, L1CAM, HMGXB4, CHAC1, IDUA, PIP4K2A, IGF1R, DDX31, IFT81, ZNF329, LOC145678, TXNRD1, UBR7, TIMP3, RTN3, DDB2, ITGB1BP1, TM9SF1, BIN3, CGA, CLEC1B, TNFAIP8, KCNK5, TRBV10-2, HERC5,
PRPF40A, NASP, PKLR, HIGD2A, HCCS, LAMP2, MAGOHB, KCND2, TAPBPL, TCF12, NR1H2, ITPK1, PROM1, PCNA, PRDM5, KLHL20, IFT122, SASH3, DTX2, ACD, ACTL7A, ZNF492, CLIP1, NR3C1, HUS1,
INPP5D, TCP11L1, COPS7B, ABCA5, P4HA2, MLEC, DST

Down-regulated or lower (182):
ANKRD55, HMGCS1, H2BC5, ATP8B4, ADAMTS2, STAT5B, CHD9, GNAS, EGFL6, CLDN7, GPM6B, RPN1, ADCY1, CDH18, TFDP1, LINC01565, CGRRF1, DEGS1, BACH1, ZNF862, FUBP1, EPHA4, GMIP, KIF14, LAGE3,
CNOT4, ABCD1, DDOST, EIF4EBP1, ANKLE2, KIFBP, CRYAB, CYP2D6, CDC123, ZC2HC1C, DOT1L, HCN2, CIB2, RALGDS, RAB31, COL10A1, GAS7, CALR, WASF3, JMJD6, COX5B, PUF60, GFI1B, CADM4, ALOX12B,
ARHGAP25, CHRNA4, GNB3, GABRA5, GK, FBXW4P1, PSME2, CAPRIN1, HROB, CALML4, ARHGAP26, ARL1, FPGT, CETP, DUSP3, ALOX12, VCAN, FERMT2, C7, PIP4K2B, AQP1, ACOT13, GTPBP4, MRM2, ZBTB3,
IL1B, SACK1E, BOP1, IKBKE, CES3, CDC16, YJU2, ADCY2, LAMA3, LSR, BRD3, ADGRE3, SH3BP5, DYNC1H1, CASK, COL5A1, DGKA, H2AZ2, GABRG2, AMD1, ADAM5, APP, PTPN1, FXYD5, ARTN,
TRAM2, RNH1, ACTB, DNAJC1, EPO, APPBP2, FAM215A, DBN1, CHMP1B, MACF1, BMP1, TIMM17B, CCR10, GGTLC2, ASNS, RRP8, FAM13A, ATP5MJ, ARAP3, ARL2, DCAKD, CRLF2, PAFAH1B3, FOLH1, TNIP1,
ANKHD1, BCAT1, H2AC8, ELF5, BMP5, HLA-DMA, COBLL1, NOP14-AS1, ARMCX5, CDC14A, PTGDR2, GOLGA7, FXYD3, GUCY1A2, HNRNPC, CNPY2, CDKN2D, GLP2R, SPR, FRAT2, CYP2C9, PTPRC, EED, CEP135, ATP6V1D,
GMPR2, CROCC, ADAM22, ASXL1, HOXC4, GPX7, CIAO3, ALAD, AMH, CAMSAP1, ANXA3, CAPNS1, AKT1, GNPDA1, DEPDC5, GRN, DNAAF2, CDKL5, ANO10, CRK, MYL9, COL4A6, NENF, DSCC1, HAL,
APC2, ARIH2, CYP19A1, GIP, TGFBR2, PTK2, MELK

Set: CPC006 A375 24H-vx-680-10.0
